# SA-1463785

Organism: Homo sapiens
Source: Enrichr library LINCS L1000 Chem Pert Consensus Sigs
Set type: genes differentially expressed after treatment with a drug or compound
Resource: https://maayanlab.cloud/sigcom-lincs/#/Download

Up-regulated or higher (249):
A2M, ABCC4, ACO2, ACOX3, ADGRA2, AGR2, ALDH1A3, APOC1, AQP3, ATF5, ATP6V1D, BASP1, BBOX1, BCAS1, BCHE, BCL2L1, BHMT, BIN1, BLCAP, BMP2K, C5, CANT1, CCL17, CCL5, CCNB2,
CCND3, CD177, CD320, CD38, CD69, CD74, CD93, CDC23, CDC25B, CENPU, CIAPIN1, CITED2, CLCN3, CLIC2, COG2, COL1A2, COMT, CTNND1, CTPS1, CXCL9, CYBC1, CYP4B1, DCTD, DDAH1, DENND1A,
DHRS11, DIPK1A, DNAJA3, DRAP1, DTL, DUSP2, ECHS1, ECI2, EGF, ELOVL5, ERI2, ERLIN2, EXOC7, FAAP100, FAM13A, FAM193A, FANCL, FEZ2, FGFR3, FJX1, FOXF1, FXYD2, FZD2, FZD5, GAK,
GALNT7, GCLC, GGA1, GINS3, GLDC, GMPR, GPRC5C, GPX2, GRAMD1C, GREM1, GRIA2, GTF3C1, GTF3C2, GZMK, HBB, HEATR1, HLA-DMA, HLA-DPA1, HLA-DPB1, HLA-DQA1, HMG20B, HOPX, HOXB2, HPGD, ICAM2,
IDH2, IDO1, IGF2BP3, IGLL1, IL2RB, ITFG1, JAM3, JCHAIN, JPT1, JUP, KANK2, KAT2B, KCNK3, KIF18B, KIT, KLK6, KRAS, KRT1, LAMA4, LANCL2, LAP3, LARS2, LDHB, LGALS2, LGALS3BP,
LIMCH1, LONP1, LOXL2, LRPPRC, MAEA, MAGEA12, MAGEA6, MAGED1, MATN2, MCM2, MCM3AP, MCM5, MEIS2, MGLL, MICU2, MINPP1, MRPL58, MRPS7, MSMB, MSRA, MTCL1, MYOF, MZB1, NARF, NAV2,
NEFH, NETO2, NID1, NOL11, NR2F1, NUP85, OGFOD3, OLFM4, ORC1, P3H2, PACSIN2, PCMTD2, PDGFD, PHLDA2, PI4KA, PLBD1, PLXNB2, PMM2, POLE2, POLR3B, PON2, POU2AF1, PPOX, PPP1R3C, PRAME,
PRF1, PSMB8, PTCH1, PTPRN2, PXDN, QSOX1, RANBP1, RASA1, RGS12, RRM2, SCGB1A1, SCNN1A, SELENBP1, SEMA6A, SERPINI1, SFN, SFTPA2, SFTPB, SIDT2, SIK1, SLC25A11, SLC25A13, SLC25A17, SLC38A10, SLC3A1,
SMAD6, SMPDL3A, SMYD3, SNAP29, SOAT1, SPINK5, ST18, STON1, SUB1, SULT1C2, TACC2, TBC1D31, TBC1D9B, TBCD, TBXA2R, TCF25, TCIM, TFPI, TGFB1I1, TGM2, THUMPD1, TJP2, TM9SF3, TMC6, TMEM131L,
TMEM165, TNFRSF21, TNFSF4, TOP2A, TOX3, TPSAB1, TPSB2, TRIM2, TSPAN12, TUBA4A, TUBB2A, TUBB6, UBE2J1, UCKL1, UGDH, UROD, VPREB1, VWF, WASF1, WDR13, WDR45B, WNT5A, WT1, YTHDF1

Down-regulated or lower (246):
BHLHE41, HSPA5, TLR4, TFF1, NDUFB1, MXRA7, NR1D2, CCNB1IP1, IFI27, CKS2, SOX9, ESRP1, GNAS, CNBP, TENT5A, CLDN3, AGTR1, MT1X, LRRC15, ZNF721, MMP9, PIGB, URI1, AP1S1, LTB,
GALNT3, PPA1, SUMO1, SH3BGRL3, MSX1, CTTN, CXCL8, PAK6, ETS1, LUM, OSTF1, SLC39A14, MT1M, CXCL1, NFATC3, SH3YL1, PLAAT3, HACD3, F5, CHAC1, C3AR1, CASP2, PDE4DIP, PDE4B, ARL6IP5,
RBM34, UBR7, HIP1, SSR3, GRK2, PTBP3, ATP8B1, COMP, HOXC6, PEBP1, STC1, RUBCNL, CYB5B, COL10A1, OLFML3, ESD, CYB5R2, CTSZ, EXOC5, KIF14, AZIN1, ATP10A, ERMP1, COX7A2, CNN3,
HNRNPL, RFX5, PALLD, GSN, SH2B2, PPP4R3A, GNAI1, ANXA5, AOX1, PAM, CRK, PRR11, RCN2, VAPB, TWIST1, MT1F, ZNF665, DUSP3, PHYH, LXN, CHGB, CEBPG, ILK, UQCRB, CHMP1B,
TMEM50B, GLUL, G3BP1, SAT1, RNFT1, CLIC5, PKIA, HTRA1, APH1A, TNFAIP6, DKK1, CRIP1, IFI44L, YBX3, CES1, ATP5F1E, POLR2I, HSPE1, INHBA, IFIH1, TNFRSF11B, GABRP, THOC7, IGFBP2, MT1E,
PLAU, CRABP1, SCD, TCL1A, MAB21L2, TXN, PSAP, OSMR, UBE2A, SPIB, RPS27L, MAP3K1, CSDE1, RARRES1, BAX, OAT, HTATIP2, TNNC1, OAS2, CREM, TSPYL5, MYL2, NCOA3, COX6C, PDIA3,
PSTPIP2, CA12, CADM1, LSM5, RGS10, RGS17, MYO1B, ZNF652, GRK5, DHCR7, FLNA, PPP3R1, SCG2, DMAC2L, PERP, MKNK2, THBS2, NUTF2, JMJD1C, HPRT1, ASAP1, MFAP5, ACTA2, HSP90B1, FABP4,
CEMIP, GATC, ERG28, VPS28, PLIN1, LRRN3, PDCD4, TRIP6, PARP2, IFI44, KRT81, IFIT1, GCH1, ENPP1, METTL5, DLST, KLHL24, THBS4, SLC39A6, SNRPE, MRPS16, RBP4, RPS25, AK1, SYNE2,
HSPA1A, CYBA, PHF11, DACH1, TPD52L1, PTGES, MAP7, KRT7, CXADR, EIF2S3, RET, S100A10, PRKX, FHL1, SERPINA5, CTSB, TAGLN2, CFD, ZNF160, NDUFB4, HEBP2, ADH1B, SLC2A10, ARMCX3, MCL1,
RPL14, ARPC3, TM4SF1, BSPRY, EPB41L4B, ADIPOQ, LYRM2, RELB, DAD1, CILP, HSD17B12, MXRA5, SRC, EEF1A2, ZNF586, CD82, IFI6, TANK, ISG15, SMU1, CLDN7
